CPC006 VCAP 24H-BRD-K37865504-10.0
Homo sapiens, Enrichr library LINCS L1000 Chem Pert

Set type: genes differentially expressed after treatment with a drug or compound
Resource: https://clue.io/

Up-regulated or higher (44):
- JPT2 (Jupiter microtubule associated homolog 2)
- ZC2HC1C (zinc finger C2HC-type containing 1C)
- ATP5MJ (ATP synthase membrane subunit j)
- ENSA (endosulfine alpha)
- ERAP1 (endoplasmic reticulum aminopeptidase 1)
- ANKRD27 (ankyrin repeat domain 27)
- SMARCA4 (SWI/SNF related BAF chromatin remodeling complex subunit ATPase 4)
- ADRA1A (adrenoceptor alpha 1A)
- HNRNPH2 (heterogeneous nuclear ribonucleoprotein H2)
- MIA2 (MIA SH3 domain ER export factor 2)
- APOE (apolipoprotein E)
- CANT1 (calcium activated nucleotidase 1)
- COL5A1 (collagen type V alpha 1 chain)
- GFPT2 (glutamine--fructose-6-phosphate transaminase 2)
- CHIC2 (cysteine rich hydrophobic domain 2)
- OXCT1 (3-oxoacid CoA-transferase 1)
- ABCC8 (ATP binding cassette subfamily C member 8)
- HROB (homologous recombination factor with OB-fold)
- RASGRF1 (Ras protein specific guanine nucleotide releasing factor 1)
- XK (X-linked Kx blood group antigen, Kell and VPS13A binding protein)
- CALM1 (calmodulin 1)
- IL16 (interleukin 16)
- PSME2 (proteasome activator subunit 2)
- ARHGDIB (Rho GDP dissociation inhibitor beta)
- CD84 (CD84 molecule)
- CEP68 (centrosomal protein 68)
- APOB (apolipoprotein B)
- GPATCH3 (G-patch domain containing 3)
- CGGBP1 (CGG triplet repeat binding protein 1)
- IL6ST (interleukin 6 cytokine family signal transducer)
- GPR25 (G protein-coupled receptor 25)
- EGFR (epidermal growth factor receptor)
- TFDP1 (transcription factor Dp-1)
- MELK (maternal embryonic leucine zipper kinase)
- HOMER2 (homer scaffold protein 2)
- RPN1 (ribophorin I)
- STAT5B (signal transducer and activator of transcription 5B)
- GPER1 (G protein-coupled estrogen receptor 1)
- LYRM1 (LYR motif containing 1)
- CLN3 (CLN3 lysosomal/endosomal transmembrane protein, battenin)
- AOAH (acyloxyacyl hydrolase)
- CLU (clusterin)
- LDLRAP1 (low density lipoprotein receptor adaptor protein 1)
- ASB1 (ankyrin repeat and SOCS box containing 1)

Down-regulated or lower (18):
- NPAS2 (neuronal PAS domain protein 2)
- BCAN (brevican)
- ALDOA (aldolase, fructose-bisphosphate A)
- ANO10 (anoctamin 10)
- ACKR4 (atypical chemokine receptor 4)
- AP1S1 (adaptor related protein complex 1 subunit sigma 1)
- AFF1 (ALF transcription elongation factor 1)
- ADAM22 (ADAM metallopeptidase domain 22)
- APOE (apolipoprotein E)
- C1orf54 (chromosome 1 open reading frame 54)
- CCNH (cyclin H)
- NFIB (nuclear factor I B)
- L1CAM (L1 cell adhesion molecule)
- SMNDC1 (survival motor neuron domain containing 1)
- TAF1D (TATA-box binding protein associated factor, RNA polymerase I subunit D)
- DHRS9 (dehydrogenase/reductase 9)
- PPIB (peptidylprolyl isomerase B)
- ZNF10 (zinc finger protein 10)
